# Ncoa3 KD mouse GSE50017 sample 1711

Organism: Mus musculus
Source: Enrichr library Gene Perturbations from GEO
Set type: genes differentially expressed after knockdown, knockout, mutation or overexpression of the named gene
Resource: http://www.ncbi.nlm.nih.gov/geo/

Up-regulated or higher (184):
4930581F22Rik, Abcb6, Abo, Adam34l, Adgrl2, Ahnak, Ahnak2, Aldh5a1, Amotl2, Ap3b2, Aplnr, Ar, Arhgap8, Arhgdib, Ascl2, Atp5pb, Bach1, Bag3, Bcar3, C2cd4a, Ca4, Cachd1, Cacna1i, Cacnb3, Cbr3,
Cda, Cdh9, Cldn1, Cobll1, Cpeb2, Crtc3, Cyp2d10, Ddit4, Defb46, Dgka, Dmrtc1c2, Dsp, E330020D12Rik, Elmo1, Enpp2, Eomes, F2rl3, Fate1, Fetub, Fgf5, Ficd, Fmn1, Furin, Glrx, Gm7854,
Gna15, Gpr6, Gpx2, Gpx6, Grtp1, H2-M10.2, H2-M10.3, Habp4, Hamp2, Hbq1a, Hes6, Hip1, Hipk3, Hmgcll1, Ifna16, Igdcc4, Il17rd, Irf1, Irgm1, Jade3, Kcng3, Kcnh3, Kcnj2, Klk15, Krt17,
Krtap10-10, Lamc2, Lce3b, Lef1, Lgals3bp, Liph, LOC100505143, Lpin1, Lrp8, Lrrc55, Lzic, Magea9, Mcpt8, Meak7, Mir187, Mir218-2, Mir410, Mir449a, Mlkl, Mmp2, Mmp20, Msln, Mt1, Myadml2, Myct1,
Naaa, Naprt, Nek7, Neu4, Nqo1, Nxpe3, Obp1a, Or11h6, Or12j5, Or2y1g, Or4g16, Or5b109, Or6c8, Or8h9, Parp12, Pcdhb1, Pcdhb21, Pde1b, Pde2a, Pdzd2, Pfkm, Pgbd1, Pierce1, Pla2g7, Plaur,
Plet1, Plin2, Pnpla2, Rbp7, Pou3f1, Ppp2r2c, Pramel17, Pramel27, Prss8, Psme2, Ptgr3, Ptpn13, Ptpn14, Ptprn, Ptx4, Rasgrp3, Rassf3, Zfp36, S1pr4, Satb1, Sdc4, Sec23b, Serinc5, Sh2d1b2, Sh3rf2,
Sirpa, Six1, Slc16a12, Slc27a2, Slc40a1, Slc4a11, Slc5a5, Slc6a9, Snord53, Speer4a1, Spi1, Spmip5, Ssbp2, Ssbp3, Stk32a, Tap1, Tcl1b1, Tdrd1, Tek, Tmbim1, Tmem43, Tnfrsf1a, Tns4, Trafd1, Trpm2,
Tspan5, Ttc12, Txnip, Vmn2r9, Vrtn, Vwa5a, Zfp750, Zfp947, Zyg11a

Down-regulated or lower (415):
1810010H24Rik, 2410137M14Rik, 4930503L19Rik, 4930519F16Rik, 5730507C01Rik, 9330159F19Rik, A2m, Aard, AB010352, Abitram, Accsl, Acp6, Acta1, Acta2, Actc1, Actn3, Adap1, Adgra2, Adgre5, AI427809, AI987944, Ak2, Ak4, Akr1c18, Alg10,
Anapc5, Ankrd45, Anxa10, Aoah, Ap3m1, Hap1, Apobec2, Apol7c, Aqp3, Arhgef26, Arl15, Armcx1, Arpc5, Arxes2, Atxn3, B230354K17Rik, BB287469, BC002059, BC028528, BC080696, BC094916, Bche, Bex3, Brox, C2cd5,
C330024D21Rik, Calcoco2, Catip, Cav1, Cbx3, Ccdc125, Ccdc127, Ccdc15, Ccdc3, Ccnd2, Ccne2, Cd37, Cdc42ep3, Ceacam1, Cenpl, Cep43, Cert1, Cfap206, Cggbp1, Chmp1b, Chmp3, Chst10, Cirsr, Clgn, Cnn1,
Cnpy1, Cntfr, Cobl, Commd10, Coq3, Coq7, Coro2b, Cphx1, Crct1, Crip2, Crisp1, Crygd, Csn3, Cybb, Cyp2b23, Cyp7b1, Cyyr1, Dbt, Dcbld1, Dcp2, Ddc, Ddx47, Dimt1, Dnajc6, Dnajc8,
Dner, Dpp4, Dr1, Dusp21, Edn1, Eef1akmt2, Efemp1, Efhd1, Eid1, Eif1ad4, Eif1ad6, Eif1ad7, Eif2ak1, Epb41l4a, Ephx3, Epop, Esrrb, Etfrf1, F3, F630048H11Rik, Fabp3, Fam171b, Fancd2, Fancm, Fkbp10,
Frmd4a, Fzd5, Gabbr1, Galnt14, Galnt4, Ganc, Gca, Gdap10, Ggps1, Gjb4, Gli2, Glod5, Gm10340, Gm10351, Gm13043, Gm14403, Gm2027, Gm3579, Gm3604, Gm5592, Gm5796, Gm9927, Gnat1, Gpalpp1, Gpr137b,
Gpr21, Gpr83, Gria3, Gsta3, H2-M5, H60b, Hal, Hhip, Hoxc12, Hsd17b4, Idh3b, Ift74, Igsf21, Il15, Inhbb, Insyn2b, Islr2, Itga1, Itga9, Itprid2, Jam2, Kat2b, Kbtbd7, Kdelr3, Khdc3,
Kif18a, Kit, Klf12, Klf4, Krr1, Krt19, Krtdap, Larp7, Lclat1, Ldoc1, Lipo1, Lix1, Lonrf1, Lonrf2, Lrrc15, Lrrc34, Ly6a, Ly6c1, Magt1, Manba, Mc5r, Mcc, Med21, Mep1b, Mfsd12,
Mgat4c, Mgrn1, Mical1, Mir376a, Mir380, Mir466, Mob4, Mobp, Mras, Mrps25, Msantd5f10, Msrb1, Muc17, Mx2, Myd88, Myl7, Myl9, Mylpf, Mypn, Myrf, Nabp1, Napsa, Ncoa3, Ndufb11b, Necab1,
Ninl, Nkain4, Nlrp9b, Nme4, Nnat, Nr0b1, Nr5a2, Nt5e, Ntn1, Nuak1, Oas1a, Oaz2, Or1j12, Or52e19b, Or5p70, Or5w11, Or5w22, Or7g20, Osbpl8, P4ha3, Pakap, Parm1, Pax8, Pcsk1n, Pdk1,
Pef1, Pepf, Phf11c, Phf11d, Phf19, Phf6, Pla2g4e, Plac8, Plau, Plce1, Plekhh1, Polb, Poli, Porcn, Ppbp, Ppm1f, Ppp1r21, Ppp4r2, Ppp6c, Pramel12, Pramel19, Pramel50, Pramel7, Prdm14, Prelid2,
Prkch, Prmt8, Prnd, Ptpn4, Ptprz1, Pwwp3b, Pmp22, Rab27a, Rab6b, Rac1, Rac3, Rad1, Raet1a, Ranbp6, Rbbp6, Rbm12b2, Rbmx, Rdh18-ps, Ripk3, Rmdn2, Rnd3, Rnf39, Rpl22l1, Rps6ka3, Rragb,
Rragd, Rras, Rsph4a, Samd9l, Samm50, Scarb2, Scmh1, Scn3a, Scn3b, Senp3, Septin1, Serpinb6c, Sfrp1, Sfxn3, Sgcz, Sgk2, Shisa7, Sirt1, Skap2, Slc15a1, Slc25a20, Slc36a1, Slc36a4, Slc39a11, Slc47a1,
Slc52a3, Slc6a1, Smyd1, Snord61, Sp110, Spats1, Spink1, Spink10, Sprr1a, St8sia1, St8sia6, Stat4, Stmn3, Sult6b1, Svs3a, Sycp3, Tagln, Tbx3, Tc2n, Tdpoz3, Teddm3, Tenm4, Tet2, Tgds, Tgfb1i1,
Tgfb2, Tgfbi, Tgm2, Thbs1, Thoc2, Ticrr, Timp3, Tle5, Tmem106a, Tmem64, Tmprss11d, Tmprss12, Tnfsf13, Tpm2, Trip13, Trmt13, Trps1, Tspan2, Tspan6, Tsr2, Tstd3, Ube2q2, Ubtd2, Ufc1, Upp1,
Usp17lb, Usp51, Utp3, Vat1, Vegfa, Vmn2r15, Vnn1, Vps4a, Vps54, Vsnl1, Wdr44, Wdr47, Zc3h12a, Zcchc10, Zfhx2os, Zfp2, Zfp229, Zfp300, Zfp322a, Zfp345, Zfp442, Zfp51, Zfp583, Zfp595, Zfp654,
Zfp72, Zfp759, Zfp760, Zfp763, Zfp85, Zfp850, Zfp882, Zfp931, Zfp934, Zfp942, Zfp971, Zfp975, Zic2, Zng1, Zscan4b

Study: GSE50017
